Entecavir (monohydrate)_CFPAC-1
Homo sapiens, Harmonizome dataset Tahoe Therapeutics Tahoe 100M Perturbation Atlas

Entecavir (monohydrate) perturbation in CFPAC-1 cell line (Tahoe Therapeutics)

Set type: drug perturbation
Association: gene-drug perturbation associations by differential expression of gene following drug perturbation
Measurement: gene expression by RNA-seq

Increased expression (100):
- ERO1A (endoplasmic reticulum oxidoreductase 1 alpha)
- EIF1 (eukaryotic translation initiation factor 1)
- ATP1B1 (ATPase Na+/K+ transporting subunit beta 1)
- LAMB3 (laminin subunit beta 3)
- HIF1A (hypoxia inducible factor 1 subunit alpha)
- ITGB1 (integrin subunit beta 1)
- SPTBN1 (spectrin beta, non-erythrocytic 1)
- NAMPT (nicotinamide phosphoribosyltransferase)
- TANC2 (tetratricopeptide repeat, ankyrin repeat and coiled-coil containing 2)
- CP (ceruloplasmin)
- GAPDH (glyceraldehyde-3-phosphate dehydrogenase)
- SPAG9 (sperm associated antigen 9)
- ELL2 (elongation factor for RNA polymerase II 2)
- B2M (beta-2-microglobulin)
- AKAP12 (A-kinase anchoring protein 12)
- LDHA (lactate dehydrogenase A)
- P4HA1 (prolyl 4-hydroxylase subunit alpha 1)
- IGFBP3 (insulin like growth factor binding protein 3)
- BZW1 (basic leucine zipper and W2 domains 1)
- FAM13A (family with sequence similarity 13 member A)
- GPRC5A (G protein-coupled receptor class C group 5 member A)
- UBC (ubiquitin C)
- HSP90B1 (heat shock protein 90 beta family member 1)
- APLP2 (amyloid beta precursor like protein 2)
- DTNA (dystrobrevin alpha)
- RBPJ (recombination signal binding protein for immunoglobulin kappa J region)
- CTNNA1 (catenin alpha 1)
- UBE2H (ubiquitin conjugating enzyme E2 H)
- KANSL1 (KAT8 regulatory NSL complex subunit 1)
- PDIA3 (protein disulfide isomerase family A member 3)
- HLA-B (major histocompatibility complex, class I, B)
- NPEPPS (aminopeptidase puromycin sensitive)
- WSB1 (WD repeat and SOCS box containing 1)
- APP (amyloid beta precursor protein)
- FNDC3B (fibronectin type III domain containing 3B)
- APOL1 (apolipoprotein L1)
- PLAU (plasminogen activator, urokinase)
- HLA-E (major histocompatibility complex, class I, E)
- AHNAK (AHNAK nucleoprotein)
- SLC5A3 (solute carrier family 5 member 3)
- FTH1 (ferritin heavy chain 1)
- MCU (mitochondrial calcium uniporter)
- EZR (ezrin)
- RAB1A (RAB1A, member RAS oncogene family)
- TMEM165 (transmembrane protein 165)
- JMJD1C (jumonji domain containing 1C)
- SEMA4B (semaphorin 4B)
- LRRFIP1 (LRR binding FLII interacting protein 1)
- ANXA2 (annexin A2)
- HNRNPU (heterogeneous nuclear ribonucleoprotein U)
- UGCG (UDP-glucose ceramide glucosyltransferase)
- TPT1 (tumor protein, translationally-controlled 1)
- PGK1 (phosphoglycerate kinase 1)
- KLF6 (KLF transcription factor 6)
- RBM39 (RNA binding motif protein 39)
- RIOK3 (RIO kinase 3)
- MINDY2 (MINDY lysine 48 deubiquitinase 2)
- ENO1 (enolase 1)
- OGA (O-GlcNAcase)
- GFPT1 (glutamine--fructose-6-phosphate transaminase 1)
- CANX (calnexin)
- PLOD2 (procollagen-lysine,2-oxoglutarate 5-dioxygenase 2)
- YWHAZ (tyrosine 3-monooxygenase/tryptophan 5-monooxygenase activation protein zeta)
- VEZT (vezatin, adherens junctions transmembrane protein)
- PTTG1IP (PTTG1 interacting protein)
- ZFP36L1 (ZFP36 like 1 zinc finger CCCH-type)
- BCL2L1 (BCL2 like 1)
- NUMB (NUMB endocytic adaptor protein)
- BACE2 (beta-secretase 2)
- ERRFI1 (ERBB receptor feedback inhibitor 1)
- TSC22D2 (TSC22 domain family member 2)
- CTNND1 (catenin delta 1)
- PATJ (PATJ crumbs cell polarity complex component)
- HOOK2 (hook microtubule tethering protein 2)
- MYO1E (myosin IE)
- PTPN14 (protein tyrosine phosphatase non-receptor type 14)
- CCNY (cyclin Y)
- PPARD (peroxisome proliferator activated receptor delta)
- ARHGAP5 (Rho GTPase activating protein 5)
- FOXO3 (forkhead box O3)
- RCOR1 (REST corepressor 1)
- F3 (coagulation factor III, tissue factor)
- ARL6IP1 (ARL6 interacting reticulophagy regulator 1)
- MEF2A (myocyte enhancer factor 2A)
- FHIP1A (FHF complex subunit HOOK interacting protein 1A)
- CCNL1 (cyclin L1)
- SCD (stearoyl-CoA desaturase)
- PHF3 (PHD finger protein 3)
- ARRDC3 (arrestin domain containing 3)
- SEC31A (SEC31 homolog A, COPII component)
- RABGEF1 (RAB guanine nucleotide exchange factor 1)
- WDR26 (WD repeat domain 26)
- STRN3 (striatin 3)
- LOX (lysyl oxidase)
- TFPI (tissue factor pathway inhibitor)
- KMT2C (lysine methyltransferase 2C)
- BNIP3 (BCL2 interacting protein 3)
- UBE2D3 (ubiquitin conjugating enzyme E2 D3)
- KDM3A (lysine demethylase 3A)
- NFKBIZ (NFKB inhibitor zeta)

Decreased expression (100):
TMSB10, MT2A, DCBLD2, ARHGAP26, PCDH7, NRG3, RNF213, POTEF, MAML2, HMGA1, IMMP2L, RAD51B, TPM1, HMGA2, RPS19, EGFR, SLC4A4, FTL, ACTG1, DDX60L, GLIS3, DST, RPLP1, EFNA5, HSPG2,
ZC3HAV1, ITGA6, ANKRD1, MYOF, DDX60, MT1X, CATSPERB, PDLIM5, MMP7, THSD4, LAMA4, DPYD, LMO7, ASAP2, ZSWIM6, UTRN, LAMC2, SLC7A11, ZBTB20, FLNA, HSP90AA1, BICC1, ITGB4, NALF1, CD44,
RPS6, CHST15, SLC12A2, NCKAP5, PFN1, RPS29, NAALADL2, RSAD2, LMNA, UBASH3B, HIVEP3, IFIT2, ATP5F1E, MX2, HNRNPA2B1, MUC16, RHEX, UQCRB, LAMA5, ACTN4, ARHGEF38, WARS1, SLCO4A1, CMIP, DNAH11,
KRT23, SOX5, SUMF1, RPS23, RPS21, TEAD1, SLCO3A1, RABGAP1L, EIF4G3, SLC22A3, WWOX, KYNU, PLCB4, PTPRK, AGRN, ADAM32, HDAC4, MAML3, RASEF, MBOAT2, NABP1, EXT1, PSD3, DOCK1, NHS
